CPC006 SNUC4 6H-curcumin-48.0
Homo sapiens, Enrichr library LINCS L1000 Chem Pert

Set type: genes differentially expressed after treatment with a drug or compound
Resource: https://clue.io/

Up-regulated or higher (83):
ACADL, ACTG1, ADH5, AFF1, AKAP17A, AKT3, ANKRD12, AP1S1, AP1S2, AP3B1, APAF1, APBA1, AQP1, ARFIP2, BMP10, C11orf71, C1orf35, C6orf62, CAPRIN1, CBX7, CCDC30, CCDC59, CCNB1, CD40, CD80,
CDK16, CEP85, CLCNKB, CLDN15, CNOT3, CNOT7, CNOT8, CORO1A, CYP51A1, DICER1, DLEC1, DMWD, DPT, DTNA, DYRK1B, EPOR, EPS8, ERG, FAM234B, GFI1, H2AC11, HAVCR1, IFI44L, ITGA2, ITGB4,
KHDRBS3, KLHL35, LDB3, MOG, MRPS16, NEU2, NPAS1, NPBWR2, NRTN, OGDH, P2RY13, PHGDH, PLSCR2, PLXDC1, PMP22, PPFIBP2, PPIA, PRCP, PRDX6, PRY, PTMA, RAB11FIP2, RFX1, RNASEH2A, SLC14A2,
SLC30A10, SPPL2B, SSTR3, TGM2, TLR5, TRPM3, UTP14A, ZNF586

Down-regulated or lower (80):
ABLIM1 ACAP1 ACTG1 ACTL7A ADAM28 ADO AHNAK AICDA ALDH6A1 ALDOA ANAPC5 AP3S2 APOBEC3G APOC4 APOD APPBP2 APRT AQP1 ARMH3 ART3 ASGR2 ASH1L ASMT ATF6 ATP6V1D
ATXN7L1 BAIAP2 BCAT1 BHMT2 BMP2K BRCA2 BTBD3 CBX8 CCDC81 CCHCR1 CCNL1 CDC27 CEP164 CEP83 CERS4 CHRNA5 CLDN7 CPSF6 CSTF2T CTRB2 CYFIP2 DNAJC16 EXTL3 FBXL12 FOXD2
FOXM1 FUT3 GLP1R HSPA8 IRF5 KCNQ3 LMX1B LTA NPM1 NRIP3 NUBP2 NUDT21 PHKB PPIB PPIC PPID PPP1R17 PSMD2 PTPN13 RAB27A RNMT SESN1 SMNDC1 SNHG20 SPAG7
TIPARP TWF2 USP14 ZNF821 ZNF862
